Organism: Homo sapiens
Source: Harmonizome dataset Carcinogenome Chemical Perturbation Carcinogenicity Signatures
Set type: small molecule perturbation
Association: gene-small molecule perturbation associations by differential expression of gene following small molecule perturbation
Measurement: gene expression by L1000 assay

Increased expression (46):
STK10, PPARG, MSRA, GPATCH8, NMU, EGF, AMDHD2, CARMIL1, CYCS, CSK, MINDY1, P4HTM, GSTZ1, GFOD1, MOK, HOXA10, MAP7, KCNK1, HLA-DMA, POLG2, LCN2, VGLL4, ZNF589, CHN1, XPNPEP1,
UFM1, RXYLT1, HOOK2, RPS6KA1, ARID4B, DYRK3, LRCH3, DDX42, FZD1, RGS16, STXBP2, SMIM40, NUP210, JADE2, UCN, ONECUT2, ORC6, PARP2, RUVBL1, OSGEPL1, HOXA10-HOXA9

Decreased expression (32):
- NT5DC2 (5'-nucleotidase domain containing 2)
- IARS2 (isoleucyl-tRNA synthetase 2, mitochondrial)
- LDHD (lactate dehydrogenase D)
- ADI1 (acireductone dioxygenase 1)
- FBXL12 (F-box and leucine rich repeat protein 12)
- VAT1 (vesicle amine transport 1)
- TLCD3A (TLC domain containing 3A)
- NUP85 (nucleoporin 85)
- NCK1 (NCK adaptor protein 1)
- OXA1L (OXA1L mitochondrial inner membrane insertase)
- CRK (CRK proto-oncogene, adaptor protein)
- USP6NL (USP6 N-terminal like)
- RRP12 (ribosomal RNA processing 12 homolog)
- ZNF586 (zinc finger protein 586)
- TLR4 (toll like receptor 4)
- STAMBP (STAM binding protein)
- MTFR1 (mitochondrial fission regulator 1)
- PPP2R5E (protein phosphatase 2 regulatory subunit B'epsilon)
- SLC7A5 (solute carrier family 7 member 5)
- ZMIZ1 (zinc finger MIZ-type containing 1)
- GGA3 (golgi associated, gamma adaptin ear containing, ARF binding protein 3)
- EIF5 (eukaryotic translation initiation factor 5)
- MRPS7 (mitochondrial ribosomal protein S7)
- KMT5A (lysine methyltransferase 5A)
- NRIP1 (nuclear receptor interacting protein 1)
- C5 (complement C5)
- GET1 (guided entry of tail-anchored proteins factor 1)
- RBM15B (RNA binding motif protein 15B)
- EXT1 (exostosin glycosyltransferase 1)
- FBXL6 (F-box and leucine rich repeat protein 6)
- PLA2G15 (phospholipase A2 group XV)
- CHPT1 (choline phosphotransferase 1)

Set: CRCGN010_HEPG2_24H:N15
cupferron 9.95 um perturbation at 24 h in HEPG2 (Carcinogenome)
